Gene set: CRCGN015_MCF10A.WT.HP_24H:E03
Species: Homo sapiens
Database: Harmonizome dataset Carcinogenome Chemical Perturbation Carcinogenicity Signatures
Description: tin (ii) chloride 11.11 um perturbation at 24 h in MCF10A.WT.HP (Carcinogenome)
Set type: small molecule perturbation
Association: gene-small molecule perturbation associations by differential expression of gene following small molecule perturbation
Measurement: gene expression by L1000 assay

Increased expression (19):
KLHL9, MAP7, CIAO3, SPAG4, NOTCH1, H2BC21, SMARCD2, PRKX, CORO1A, SLC25A13, WASHC4, RAB21, DUSP11, SOCS2, GCNT2, BLNK, DIPK1A, CD79B, COMP

Decreased expression (26):
ACOT9, CYCS, TRAPPC3, PPP2R5E, ITGAE, CAB39, MRPS15, MAP7D1, APOO, GSDME, RFK, MYC, RALGDS, IL2RG, UTP11, SNX24, CORO2B, NDUFS5, POLA1, PINLYP, PHC2, STEAP1, COX5A, SERF1A, PSRC1,
CNIH3
